Clofarabine_NCI-H2347
Homo sapiens, Harmonizome dataset Tahoe Therapeutics Tahoe 100M Perturbation Atlas

Clofarabine perturbation in NCI-H2347 cell line (Tahoe Therapeutics)

Set type: drug perturbation
Association: gene-drug perturbation associations by differential expression of gene following drug perturbation
Measurement: gene expression by RNA-seq

Increased expression (100):
- RPS3 (ribosomal protein S3)
- BHLHE40 (basic helix-loop-helix family member e40)
- LAMB3 (laminin subunit beta 3)
- HNRNPA2B1 (heterogeneous nuclear ribonucleoprotein A2/B1)
- PTMA (prothymosin alpha)
- NPM1 (nucleophosmin 1)
- HSP90AB1 (heat shock protein 90 alpha family class B member 1)
- MYH9 (myosin heavy chain 9)
- LAMC2 (laminin subunit gamma 2)
- MYL6 (myosin light chain 6)
- RPS6 (ribosomal protein S6)
- TMSB4X (thymosin beta 4 X-linked)
- ASPH (aspartate beta-hydroxylase)
- CTSB (cathepsin B)
- RPL35A (ribosomal protein L35a)
- HNRNPH1 (heterogeneous nuclear ribonucleoprotein H1)
- RPS8 (ribosomal protein S8)
- RPL14 (ribosomal protein L14)
- APLP2 (amyloid beta precursor like protein 2)
- TMED9 (transmembrane p24 trafficking protein 9)
- TOP2A (DNA topoisomerase II alpha)
- RPL37A (ribosomal protein L37a)
- RACK1 (receptor for activated C kinase 1)
- HSPA8 (heat shock protein family A (Hsp70) member 8)
- RPS12 (ribosomal protein S12)
- TMSB10 (thymosin beta 10)
- RSRC2 (arginine and serine rich coiled-coil 2)
- NAP1L1 (nucleosome assembly protein 1 like 1)
- RPL23 (ribosomal protein L23)
- RPL34 (ribosomal protein L34)
- TOP1 (DNA topoisomerase I)
- EIF3A (eukaryotic translation initiation factor 3 subunit A)
- EIF4G2 (eukaryotic translation initiation factor 4 gamma 2)
- RPL13A (ribosomal protein L13a)
- CALM2 (calmodulin 2)
- PRRC2C (proline rich coiled-coil 2C)
- RPS19 (ribosomal protein S19)
- MT2A (metallothionein 2A)
- KTN1 (kinectin 1)
- AHNAK (AHNAK nucleoprotein)
- HNRNPU (heterogeneous nuclear ribonucleoprotein U)
- BZW1 (basic leucine zipper and W2 domains 1)
- PPP1R15A (protein phosphatase 1 regulatory subunit 15A)
- TMEM263 (transmembrane protein 263)
- HMGB2 (high mobility group box 2)
- NAMPT (nicotinamide phosphoribosyltransferase)
- AREG (amphiregulin)
- SET (SET nuclear proto-oncogene)
- EEF1G (eukaryotic translation elongation factor 1 gamma)
- FNDC3B (fibronectin type III domain containing 3B)
- TMA7 (translation machinery associated 7 homolog)
- RPS17 (ribosomal protein S17)
- SPTBN1 (spectrin beta, non-erythrocytic 1)
- GOLGA4 (golgin A4)
- LMO7 (LIM domain 7)
- GARS1 (glycyl-tRNA synthetase 1)
- RPL36 (ribosomal protein L36)
- HIF1A (hypoxia inducible factor 1 subunit alpha)
- CSDE1 (cold shock domain containing E1)
- TAPBP (TAP binding protein)
- SH3KBP1 (SH3 domain containing kinase binding protein 1)
- RBM25 (RNA binding motif protein 25)
- G0S2 (G0/G1 switch 2)
- PABPN1 (poly(A) binding protein nuclear 1)
- RPL37 (ribosomal protein L37)
- NCKAP1 (NCK associated protein 1)
- RPS29 (ribosomal protein S29)
- CD47 (CD47 molecule)
- ISG15 (ISG15 ubiquitin like modifier)
- FTL (ferritin light chain)
- SCD (stearoyl-CoA desaturase)
- GPX4 (glutathione peroxidase 4)
- RPL9 (ribosomal protein L9)
- HDGF (heparin binding growth factor)
- PGK1 (phosphoglycerate kinase 1)
- MSN (moesin)
- ARRDC3 (arrestin domain containing 3)
- KDM3A (lysine demethylase 3A)
- RPL26 (ribosomal protein L26)
- RPS21 (ribosomal protein S21)
- COX6C (cytochrome c oxidase subunit 6C)
- TPM3 (tropomyosin 3)
- DNAJC5 (DnaJ heat shock protein family (Hsp40) member C5)
- PLAUR (plasminogen activator, urokinase receptor)
- CALM1 (calmodulin 1)
- YBX3 (Y-box binding protein 3)
- RAD23B (RAD23 nucleotide excision repair protein B)
- KLF6 (KLF transcription factor 6)
- SERINC1 (serine incorporator 1)
- CENPF (centromere protein F)
- RPL19 (ribosomal protein L19)
- TPR (translocated promoter region, nuclear basket protein)
- TMF1 (TATA element modulatory factor 1)
- RPS27 (ribosomal protein S27)
- EIF3E (eukaryotic translation initiation factor 3 subunit E)
- EPCAM (epithelial cell adhesion molecule)
- SLC25A3 (solute carrier family 25 member 3)
- B4GALT5 (beta-1,4-galactosyltransferase 5)
- ARL6IP1 (ARL6 interacting reticulophagy regulator 1)
- CD63 (CD63 molecule)

Decreased expression (100):
GAPDH, HSP90B1, PABPC1, NDRG1, TSC22D2, ERO1A, ZSWIM6, ERBIN, HMGA1, EXT1, IGFBP3, P4HB, RPLP1, ACTG1, PARP14, GBE1, SAMD4A, ARIH1, EEF2, RBPJ, FN1, ZNF207, PKM, RYBP, RAB7A,
FTH1, S100A6, HSPA5, CSNK1A1, S100A10, IFI16, YWHAZ, TBL1XR1, PPP1R13B, TMEM123, GNB1, MED13, ABL2, MX1, PLOD2, PALLD, ZFAND3, MYO1E, UGDH, CTSD, STEAP4, VDAC1, PPDPF, OCLN, WASF2,
MCL1, RALGPS2, UBC, DDX60, RPL8, TXNIP, AFF4, SERPINB1, ANKRD17, PTK2, MX2, RPL15, EGFR, LAP3, ARHGAP20, PLSCR1, KDM2A, PHLDA1, PDIA3, BTBD7, RPLP0, RPL27A, MKLN1, RAB11FIP1, EDIL3,
TNFRSF21, ICAM1, SEC31A, RASAL2, P4HA1, OSMR, FOS, RPS25, SPAG9, RAB10, FHIP1A, TKT, SLC34A2, SSBP2, DDX60L, STAU1, ALCAM, RPS24, LIMCH1, EIF2AK2, ELL2, CDK13, POLR2A, POTEF, NF1
